Gene list: Btk KO mouse GSE2826 sample 329
Species: Mus musculus
Database: Enrichr library Gene Perturbations from GEO
Study: GSE2826
Set type: genes differentially expressed after knockdown, knockout, mutation or overexpression of the named gene
Resource: http://www.ncbi.nlm.nih.gov/geo/

Up-regulated or higher (353):
Ftl1-ps2, Rhag, D17H6S56E-5, Ewsr1, Hmox1, Ggta1, Pom121, Cst3, Clic4, Ctsz, Ubb, Dpf2, Atp6v1b2, Ube2l3, Plk3, Gstp1, Scarb1, Zfp703, Sod1, Serpinb6a, Irf1, Pcyox1, Cd14, Hbb-b2, Rbm17,
Irf8, Slc4a1, Tcstv6a, Capns1, Cela1, BC017643, Cd68, Rnaset2a, Epn1, Cd164, Snu13, Alas1, Dcaf12, Gng5, Smarcb1, Arl2bp, H2-L, Cmtm7, Selenot, Igf1, Sar1a, Dnaja1, Fyn, Xpo7, Aif1,
Satb1, Itm2c, Junb, Arln, H3f3b, Lyz2, Tuba1b, Slc12a2, Mapk14, Tle3, Hpcal1, Nucleolin, St8sia4, Zfp36, Ubc, AF251705, Cd7, Cmbl, Acp5, 1700097N02Rik, Hspa8, Fth1, Uvrag, Id2, Sumo3,
H2-K1, Prkar1a, Lcp1, Cfp, Eef1a1, Dbndd2, Atp1b3, Actn1, Mef2d, Hbb-b1, Taldo1, Klra3, Rnasek, Tuba1c, Hba-a1, Xpr1, Akirin2, Stx12, Anxa5, Rab24, Tnpo2, Npc2, Becn1, Abcg1, Cadm1,
Rab5c, Sun2, Ptma, Ptms, Tpt1, Sat1, Tmsb4x, Slc3a2, Slpi, Pld3, Abcc3, Pou2af1, H2-D1, Oaz1-ps, S100a9, Jund, Eif4a2, Atp6v1g1, H2-T22, Ccnd3, Plin2, Prdx1, Lcp2, Itpk1, Clptm1l,
Llgl1, Wls, Trpc4ap, Spg21, Psap, Rrbp1, Lamp1, Ifitm3, Txn1, Dazap2, Ckb, Mafk, Cyc1, Selplg, Slc25a39, Tent5c, Arhgap39, Mela, Aco2, Ppia, Atp13a2, Rab18, LOC381765, Akr1a1, Stx7,
Arpc3, Cytip, Eng, Septin9, Ncr1, Cd1d1, C1qb, Kctd12, Grina, Cbfb, Bnip3l, Vps54, St3gal5, Anxa2, Ly6a, Rbm3, Fermt3, Tcn2, Fosb, Pcid2, Tagln2, Pomp, Ywhag, Slc25a53, Sprr1b,
Egr1, Klf6, Rgs2, Dusp1, Hnrnpdl, Dstn, Prnp, Laptm4a, Ssrp1, Ly6d, Marcks, Igh-VJ558, Pip4k2c, Dnajc7, Rack1, Skap2, Ptp4a1, Itgb2, Cd1d2, Btg2, Ier2, Fcna, Dnaaf10, Tmed3, Ccnb2,
Surf4, Srsf5, Cnbp, Siah2, Cyb5a, Gpr65, Tmem123, Atp5c1-ps, Tmem14c, Tspo, Arpc2, Ndfip1, B4galt1, Rps24, Vpreb3, Alas2, C1qc, Actr3, Tab2, BC037034, Bpgm, Pltp, Tyrobp, Tspan4, Ly6c1,
Camp, Rnf10, Sft2d1, Arglu1, Hsph1, Basp1, C1qa, Snrnp25, LOC100504882, Gzma, Slc39a7, Vcam1, Eif1, Jarid2, Gnas, S100a8, Ngp, Ctss, Cebpb, AW112010, Psmb9, Ankfy1, Cstb, Cpne1, Creg1,
Psmb8, Ugcg, Stom, Tcirg1, Prkacb, Mrc1, Spic, Plekhb2, Cd47, Cnn3, Apbb1ip, Slc11a1, Hif1a, Morf4l1, Ppp2r5c, Igsf8, Ahnak, Reep5, H2-Q7, B2m, Itm2b, Chchd10, Ywhaz, Plgrkt, Cct4,
Gm11353, Ca2, Elovl5, Prkcd, GM20341, Lgals1, Laptm5, Lrp1, Gnai2, Atp5f1a, Ccl5, Snx3, Csf1r, Sirpa, Klrd1, Gm7775, Anxa6, Srsf2, Hspa5, Dhrs1, Ndufa2, Pira13, Lgals3bp, Mertk, Fkbp8,
Ostf1, Pea15a, Fos, Stk10, Dap, Tgtp1, Rhob, Itgb1, Uba7, Serpina3g, Gm15772, Ly6e, Plbd1, Tbxas1, Lgmn, Wbp1l, Serinc3, Ctsb, Mpeg1, Tmem250, Alad, Grn, Cdc42se1, Ppp1r18, Sdhc,
Ctsd, Uimc1, Gltp, Glmp, Zfand6, Rpia, Lst1, Hnrnpm, Hfe, Ccr2, GM19558, Dusp6, Mt3, Tmx1, Cd53, Ear2, Gypa, Itgax, Cox6a2, Fxyd5, Flt3, Ndufs2, Lbr, App, H2az1,
Ndufb5, Pcdha12, Krtap5-1

Down-regulated or lower (247):
A530040E14Rik, Aamp, Actb, Adam19, Adck1, Adcy7, Akr7a5, Arhgap45, Arhgdib, Arhgef1, Arpc4, Atp2a3, Atp5f1e, B4galnt1, BC094435, Bcl2, Bcl2a1d, Bcl3, Bcl6, Bid, Blk, Blnk, Bmyc, Btk, Calm1,
Capg, Ccng2, Ccr6, Cd19, Cd2, Cd22, Cd24a, Cd37, Cd38, Cd52, Cd72, Cd74, Cd79a, Cd79b, Cd83, Cdc37, Cfl1, Ciita, Clic1, Clk1, Cog6, Commd4, Coro1a, Crlf3, Ctsh,
Cxcr5, Ddx5, Dnajc9, Dtx1, Dusp2, Eef2, Eif3c, Eif3g, Eno1b, Ephx1, Erdr1x, Fam107b, Fcer2a, Fcgr2b, Gapdh, Gimap1, Gimap4, Gm10221, Gm10845, Gm6570, Grcc10, Gspt1, H2-Aa, H2-Ab1, H2-DMb1,
H2-DMb2, H2-Eb1, H2-Oa, H2-Ob, H2ac6, H3f3a, Hcls1, Hdac1, Hdac7, Hip1r, Hk1, Imp3, Ighd, Ighm, IghmAC38.205.12, Ighv1-54, Ighv1-74, Ighv14-2, Ighv7-2, Igk, Igk-V1, Igk-V28, Igkc, Igkv1-117, Igkv12-46,
Igkv16-104, Igkv2-112, Igkv4-55, Igkv4-58, Igkv4-59, Igkv4-68, Igkv4-70, Igkv4-71, Igkv4-72, Igkv4-74, Igkv4-91, Igkv6-15, Igkv6-23, Igkv8-30, Iglc2, Iglv1, Il16, Il4i1b, Jchain, Ldb1, Lmo2, LOC100045292, LOC100046359, LOC100505009, LOC382693,
LOC433053, LOC544903, LOC634594, LOC674800, LOC67527, Lrp10, Lsp1, Ltb, Ly86, Lyl1, Lypla2, Man1a, Map4k1, Mcl1, Mcoln2, Mef2c, Mif4gd, Mir142hg, Mknk2, Ms4a1, Msn, Mthfs, Mtv43, Naca, Napsa,
Ncf4, Nek7, Nfatc1, Nfkb1, Nop53, Notch4, Npm1, Nsmce1, Id3, Pax5, Pcbp1, Pde7a, Pgls, Phf1, Plac8, Plekho1, Pold4, Ppdpf, Ppp2r5a, Ppp4c, Prkcb, Psma3, Psmb3, Psme2, Ptpa,
Ptpn1, Ptpn6, Ptprcap, Pxk, Rabac1, Rac2, Rap1gap, Rbm42, Recql5, Retreg1, Rhoh, Rnf167, Rogdi, Rpl10, Rpl10a, Rpl13, Rpl18, Rpl21, Rpl27a, Rpl27a-ps4, Rpl28, Rpl34, Rpl36, Rpl37, Rpl41,
Rpl6, Rpl7, Rpl7a, Rpl8, Rplp0, Rps10, Rps11, Rps15a, Rps16-ps2, Rps17, Rps19, Rps2, Rps23, Rps26, Rps27a, Rps27rt, Rps3, Rps3a1, Rps5, Rps7, Rpsa-ps10, Rraga, S100a11, Scd1, Sec61b,
Serp1, Sesn1, Sh2b3, Shisa5, Slc50a1, Slfn2, Smim14, Snrpd2, Snx2, Srpk3, Strbp, Tbl1xr1, Tmod3, Tmsb10, Tspan32, Txndc16, Txndc5, Ubl5, Vars1, Xist, Ybx1, Zfp36l1
